Gene set: CPC006 PC3 6H-mdv3100-0.25
Species: Homo sapiens
Database: Enrichr library LINCS L1000 Chem Pert
Set type: genes differentially expressed after treatment with a drug or compound
Resource: https://clue.io/

Up-regulated or higher (31):
- ARHGEF10 (Rho guanine nucleotide exchange factor 10)
- CALY (calcyon neuron specific vesicular protein)
- CEP85 (centrosomal protein 85)
- DKFZP434A062 (uncharacterized LOC26102)
- DOCK6 (dedicator of cytokinesis 6)
- DTX2 (deltex E3 ubiquitin ligase 2)
- DYNLT3 (dynein light chain Tctex-type 3)
- GPD2 (glycerol-3-phosphate dehydrogenase 2)
- HSPG2 (heparan sulfate proteoglycan 2)
- HUNK (hormonally up-regulated Neu-associated kinase)
- HUS1 (HUS1 checkpoint clamp component)
- IDUA (alpha-L-iduronidase)
- IGHM (immunoglobulin heavy constant mu)
- L1CAM (L1 cell adhesion molecule)
- MAPK14 (mitogen-activated protein kinase 14)
- MARS1 (methionyl-tRNA synthetase 1)
- MPP3 (MAGUK p55 scaffold protein 3)
- MPZL1 (myelin protein zero like 1)
- NPHS1 (NPHS1 adhesion molecule, nephrin)
- NPRL3 (NPR3 like, GATOR1 complex subunit)
- NR4A3 (nuclear receptor subfamily 4 group A member 3)
- PATJ (PATJ crumbs cell polarity complex component)
- PID1 (phosphotyrosine interaction domain containing 1)
- PPP1R14B (protein phosphatase 1 regulatory inhibitor subunit 14B)
- PRR14 (proline rich 14)
- RPA2 (replication protein A2)
- RTN3 (reticulon 3)
- SIGLEC8 (sialic acid binding Ig like lectin 8)
- SOS2 (SOS Ras/Rho guanine nucleotide exchange factor 2)
- TBC1D1 (TBC1 domain family member 1)
- XK (X-linked Kx blood group antigen, Kell and VPS13A binding protein)

Down-regulated or lower (7):
- ABCG1 (ATP binding cassette subfamily G member 1)
- ADGRB3 (adhesion G protein-coupled receptor B3)
- COX5A (cytochrome c oxidase subunit 5A)
- CPNE6 (copine 6)
- FOXG1 (forkhead box G1)
- TMEM109 (transmembrane protein 109)
- ZPBP (zona pellucida binding protein)
